# KMT5A

Organism: Homo sapiens
Source: Harmonizome dataset LINCS L1000 CMAP CRISPR Knockout Consensus Signatures
Set type: gene perturbation
Association: gene-gene associations by differential expression of gene A following perturbation of gene B
Measurement: gene expression by L1000 assay

lysine methyltransferase 5A (NCBI Entrez Gene Database, 387893)

Increased expression (249):
SLPI, IFI6, HSPA1A, S100A8, ATF3, LTF, CXCL8, S100A9, GPRC5A, THBS2, POSTN, MAGEA3, KYNU, S100A7, HSPA6, ASPN, IFIT1, TM4SF1, TMEM45A, CRABP1, NPEPL1, ISG15, TUBA4A, ISG20, KLF6,
TFRC, POLDIP2, CDKN1A, IFIT3, GADD45A, CLTB, HSPB1, ASS1, CD55, RND3, NUDT9, GJA1, CXADR, HDAC9, IL1RN, CX3CR1, DEFB1, STC1, CA2, CFB, UBE2L6, TUFT1, ADM, NAMPT, MX1,
GEM, SULT1A1, MT1X, CDA, PTP4A1, SGK1, IRF7, ZNF91, OAS1, TYMP, SAT1, SERPINB5, DDIT3, CPM, PIEZO2, WDR7, SLC7A7, JMJD6, PLBD1, RELB, SP110, FOSB, PPP1R13B, NEU1, H2BC5,
SIK1, H2BC12, CRYAB, MIR22HG, TNS3, KLF4, KRT16, AMDHD2, TNFSF13, GLA, PI3, PRSS23, H1-2, KRT23, PLAUR, PHLDA2, GADD45B, PARP12, RSL1D1, MVP, MT1H, DNAJB2, KRT17, HMOX1, KLF2,
CREM, MT1HL1, FHL2, TENT5A, BLNK, CYBB, NEAT1, CHST15, HSPH1, LIMCH1, FN1, BEX4, TCIRG1, PBX3, VEGFA, CHAC1, TNIP1, CEBPB, DCN, MICAL2, UPP1, IFI35, MT1G, IFI44L, MCM2,
MGP, CTSA, H2AC6, NR4A2, GNAS, KRT14, HOPX, FILIP1L, AHSA1, ACTG2, TIMP2, SULT1A2, IFI44, CD14, LRRFIP1, VAMP8, CD36, DEPP1, FOSL2, XAF1, JUN, GULP1, TCIM, PLSCR1, RGS16,
AKR1B10, JUP, STXBP2, EFNA1, PFKFB3, VPS37B, PHYH, PIM1, BST2, JUNB, OSBPL2, CXCR4, MX2, DNAJB1, SPINK1, HAMP, DSP, ZNF331, AVPI1, NCF1C, HERC6, MBD2, TUBB6, EIF5A, TRIM16,
GTF2B, LGALS9, KLHL24, KRT7, TGFB3, CIB1, BMP2, PMAIP1, CLDN7, VCAN, MXRA5, KRT6A, FOXC1, PHF11, DNAJA3, ALOX5AP, TMEM140, CCN3, GOT1, POU2AF1, ROBO1, PAEP, LCN2, OASL, CITED2,
SCNN1A, ITGAM, OSBPL1A, TNFSF10, TNNT1, BCL3, PEG10, RAB5IF, CHST2, MUC5AC, CNN1, LYN, MT1F, CCDC28A, BTG2, DHRS9, MYC, TNFAIP3, GPX3, ETFB, MZB1, BIK, SINHCAF, COPE, DEPTOR,
NUPR1, PTPRK, LHFPL2, HBP1, SAMD9, HACD1, ABHD3, CD37, GUCY1A1, DCT, IGLL1, SULF1, SPTSSA, QRSL1, BGN, SNAI2, FTH1, HK2, S100A2, MITF, MAFF, ZIC1, SLN, IFI27

Decreased expression (249):
PSIP1, LSM5, NFATC3, HOXC6, IGFBP4, SRC, CIT, ZBTB18, OLFM1, REG3A, RPIA, ALCAM, FIS1, ANPEP, CYP2B6, CDC25B, SIRT3, ZFP36L1, IGFBP2, SMARCA2, RRAGA, ESR1, TGFBR2, CPA3, CPVL,
NR2F2, HPGD, NCAPD3, SLC37A4, DEFA5, PRKCB, CPB1, SUPT16H, HLA-DPA1, NTS, ITM2A, WASHC4, FAM3C, TMEM106C, ANP32E, HS3ST1, SYT1, CST7, ENPP2, KIF20A, CLCA1, LIG1, PRKDC, SRSF1, TXLNA,
HBB, TXNIP, PCF11, NUCKS1, ICMT, FGFR1, DEFA6, NELL1, SPRY2, ABCB1, CD2, LRIG1, ACAD8, GNAO1, GLG1, CCDC92, CAV1, ACSL5, HOXC10, HNRNPH3, HADHA, LUC7L3, GSTA4, CCNF, PTCH1,
SORD, ACP6, CXCL12, ANP32A, POLE2, LEPR, SELENBP1, CHRDL1, ABHD6, SLC2A4RG, ANKS1B, PHLDA1, CTR9, PPP3CA, XK, CDKN2C, PBX1, NPM3, NPY, ESYT1, FCER1A, RPS6KA2, ALDH1A1, SUCLG2, MDFIC,
LGR4, COPS7A, TIMELESS, CPOX, TBX3, USP1, MYBL1, PTPN13, CTSZ, PSAT1, IRX5, UNC13B, ACE2, TOP2A, PGAM1, NDUFB6, FOXM1, CCNG1, SHCBP1, CDC42EP4, ITGA6, THYN1, CBX5, WWC3, WDTC1,
NPR3, WNT5A, GATA2, TCN1, SACS, RAP2A, ADIRF, THAP12, JAK1, SLAMF1, TBL1X, PENK, NAP1L1, RESF1, ASRGL1, FBXO11, IPO5, MAD2L1, DAPK1, REG1B, USP12P1, CDH11, SUV39H1, CADPS2, RPA1,
ALDH7A1, TIMP3, FBXO21, PLGRKT, ALDH4A1, STOML2, EFNB2, RAB2A, CCR7, CD40, PUM2, NAE1, ATP8A1, AGRN, DLGAP5, ECHDC2, KIF23, ABCC4, ANO1, IFT74, RLIG1, SUMO3, PSMA2, PCSK1, CHN2,
KRR1, SPON1, DAG1, GINS3, PAPSS1, ISOC1, CEP55, ARID4A, HELLS, DNAJC9, RANBP6, RNF43, ADCY3, CHN1, DCPH1, DEK, MSANTD2, WASF1, SMARCA1, PIK3C2B, SOCS5, NELL2, TFDP1, SORL1, ABCD3,
ATP6V0E2, APLP2, AMACR, GSTA1, PAGE4, SLC2A2, TBC1D9B, EMX2, PLK4, PRR5L, TFF3, LBR, SALL2, RDH14, CCNE2, PRF1, OGG1, TEX30, PRDX2, UBE2N, AZF1, FBXO5, NEIL3, ATP1A1, MCM3,
SNRPE, RNASE1, KCNJ2, SIGMAR1, UNG, BANK1, AVL9, CCND2, PGM1, TPSAB1, PRMT2, TMEM109, HAUS6, TOPORS, GNE, ANGEL2, FOCAD, LDB2, TNC, RAB11A, PPM1H, ZSCAN31, CDC7, CD320

Link: https://ncbi.nlm.nih.gov/gene/387893
